Gene set: MGS383 Human biceps 24h post acute exercise after 12wk resistance training male v female GSE24235
Species: Homo sapiens
Database: Enrichr library SysMyo Muscle Gene Sets
Study: GSE24235
Set type: genes differentially expressed in disease samples or models against controls
Resource: http://sys-myo.rhcloud.com/

Up-regulated or higher (10):
- AL035610.1
- EIF1AY (eukaryotic translation initiation factor 1A Y-linked)
- KDM5D (lysine demethylase 5D)
- KNSTRN (kinetochore localized astrin (SPAG5) binding protein)
- LRP1B (LDL receptor related protein 1B)
- RPS4Y1 (ribosomal protein S4 Y-linked 1)
- SLITRK4 (SLIT and NTRK like family member 4)
- TTTY14 (testis expressed transcript, Y-linked 14)
- TXLNGY (taxilin gamma Y-linked (pseudogene))
- USP9Y (ubiquitin specific peptidase 9 Y-linked)
